Gene set: CPC006 A375 6H-sb 225002-11.1
Species: Homo sapiens
Database: Enrichr library LINCS L1000 Chem Pert
Set type: genes differentially expressed after treatment with a drug or compound
Resource: https://clue.io/

Up-regulated or higher (16):
- COPZ2 (coat protein complex I subunit zeta 2)
- HOMER2 (homer scaffold protein 2)
- AURKA (aurora kinase A)
- TCERG1 (transcription elongation regulator 1)
- AP2S1 (adaptor related protein complex 2 subunit sigma 1)
- CLCN3 (Cl-/H+ antiporter 3)
- CROCC (ciliary rootlet coiled-coil, rootletin)
- BMP10 (bone morphogenetic protein 10)
- TEAD3 (TEA domain transcription factor 3)
- C1orf35 (chromosome 1 open reading frame 35)
- JPT2 (Jupiter microtubule associated homolog 2)
- SLC27A3 (solute carrier family 27 member 3)
- APBA1 (amyloid beta precursor protein binding family A member 1)
- IGHM (immunoglobulin heavy constant mu)
- NOSIP (nitric oxide synthase interacting protein)
- SMNDC1 (survival motor neuron domain containing 1)

Down-regulated or lower (14):
- PIP4K2B (phosphatidylinositol-5-phosphate 4-kinase type 2 beta)
- CEP97 (centrosomal protein 97)
- BCKDK (branched chain keto acid dehydrogenase kinase)
- AICDA (activation induced cytidine deaminase)
- RAB11FIP2 (RAB11 family interacting protein 2)
- APPBP2 (amyloid beta precursor protein binding protein 2)
- CHN2 (chimerin 2)
- BCL10 (BCL10 immune signaling adaptor)
- CD81 (CD81 molecule)
- CARD10 (caspase recruitment domain family member 10)
- CASKIN2 (CASK interacting protein 2)
- NPRL2 (NPR2 like, GATOR1 complex subunit)
- TMEM97 (transmembrane protein 97)
- CLN3 (CLN3 lysosomal/endosomal transmembrane protein, battenin)
